Organism: Homo sapiens
Source: Harmonizome dataset CMAP Signatures of Differentially Expressed Genes for Small Molecules
Set type: small molecule perturbation
Association: gene-small molecule associations by differential expression of gene following small molecule perturbation
Measurement: gene expression by microarray

Increased expression (98):
ABL2, AHI1, ALPI, ALPK1, ARHGAP22, ASTN2, ATP2A3, ATP7A, BATF, BRF1, C1orf21, CACNB3, CASZ1, CCL20, CDC25C, CDH8, CDKAL1, CFAP45, CNTLN, CPNE7, CPT1A, CTTN, DDN, DGCR11, DNAAF1,
EDN3, EGFR, EHBP1, ELOVL5, EXOSC1, FCF1, FGF1, FLJ22184, FN1, GABARAPL3, GMIP, H2BC14, HDAC7, HOOK1, HOXB5, HOXC4, IGL, IKBKB, KCNA6, LILRB2, LIME1, LRRK1, LYPD3, MAST2, MMP16,
MMP19, MUC3B, MXRA5, NF1, NOP14-AS1, NR2F2, NUP160, OAS1, PACS1, PBX1, PDCD2, PDGFA, PI4K2A, PPIA, PRDM2, PRR14L, PSD3, PTGDS, RDH11, REST, RPL10, RUNX1, SETD2, SLC48A1, SLC66A1,
SMAD5, SMURF1, SSX3, STX16, SYNE1, TBX19, TCF7L2, TMEM63A, TMT1A, TRIM14, TRIM23, TRIM25, TRIM29, TRIM66, TSPAN8, USP7, VAC14, WDTC1, XDH, ZCWPW1, ZMYM2, ZNF155, ZNF783

Decreased expression (98):
- TUBA3C (tubulin alpha 3c)
- WDR18 (WD repeat domain 18)
- SAMD9 (sterile alpha motif domain containing 9)
- EEF2KMT (eukaryotic elongation factor 2 lysine methyltransferase)
- RHPN1-AS1 (RHPN1 antisense RNA 1)
- BMERB1 (bMERB domain containing 1)
- CHKB (choline kinase beta)
- ZNF408 (zinc finger protein 408)
- NPFFR1 (neuropeptide FF receptor 1)
- BCKDHA (branched chain keto acid dehydrogenase E1 subunit alpha)
- P3H4 (prolyl 3-hydroxylase family member 4 (inactive))
- TTC23 (tetratricopeptide repeat domain 23)
- PLA2G4A (phospholipase A2 group IVA)
- TRAIP (TRAF interacting protein)
- CALCOCO1 (calcium binding and coiled-coil domain 1)
- TMEM183A (transmembrane protein 183A)
- SERPINH1 (serpin family H member 1)
- BBS7 (Bardet-Biedl syndrome 7)
- NRSN2 (neurensin 2)
- AAAS (aladin WD repeat nucleoporin)
- EHD3 (EH domain containing 3)
- TUBB2B (tubulin beta 2B class IIb)
- PRSS8 (serine protease 8)
- FCHSD2 (FCH and double SH3 domains 2)
- AMDHD2 (amidohydrolase domain containing 2)
- COBL (cordon-bleu WH2 repeat protein)
- TNFRSF11A (TNF receptor superfamily member 11a)
- GPR137B (G protein-coupled receptor 137B)
- DDX31 (DEAD-box helicase 31)
- H2AC25 (H2A clustered histone 25)
- STAG3L4 (STAG3 cohesin complex component like 4 (pseudogene))
- TRMT61A (tRNA methyltransferase 61A)
- SDAD1 (SDA1 domain containing 1)
- ERAP2 (endoplasmic reticulum aminopeptidase 2)
- HYI (hydroxypyruvate isomerase (putative))
- FPGS (folylpolyglutamate synthase)
- POMT2 (protein O-mannosyltransferase 2)
- SLC17A5 (solute carrier family 17 member 5)
- ANGPTL4 (angiopoietin like 4)
- STK16 (serine/threonine kinase 16)
- MTRF1 (mitochondrial translation release factor 1)
- MGRN1 (mahogunin ring finger 1)
- PCID2 (PCI domain containing 2)
- PIP5K1C (phosphatidylinositol-4-phosphate 5-kinase type 1 gamma)
- BRAF (B-Raf proto-oncogene, serine/threonine kinase)
- UPP1 (uridine phosphorylase 1)
- PLEKHA6 (pleckstrin homology domain containing A6)
- SCAMP3 (secretory carrier membrane protein 3)
- ME3 (malic enzyme 3)
- IL17RA (interleukin 17 receptor A)
- S100A14 (S100 calcium binding protein A14)
- POLR1F (RNA polymerase I subunit F)
- BCL2L2 (BCL2 like 2)
- PSMB10 (proteasome 20S subunit beta 10)
- SCRN3 (secernin 3)
- C10orf88 (chromosome 10 open reading frame 88)
- IRF2 (interferon regulatory factor 2)
- PRSS16 (serine protease 16)
- NME6 (NME/NM23 nucleoside diphosphate kinase 6)
- CHEK2 (checkpoint kinase 2)
- PLD2 (phospholipase D2)
- TNRC6B (trinucleotide repeat containing adaptor 6B)
- DNAJC13 (DnaJ heat shock protein family (Hsp40) member C13)
- KCNJ12 (potassium inwardly rectifying channel subfamily J member 12)
- PTPN13 (protein tyrosine phosphatase non-receptor type 13)
- PDSS2 (decaprenyl diphosphate synthase subunit 2)
- PPM1G (protein phosphatase, Mg2+/Mn2+ dependent 1G)
- CUL9 (cullin 9)
- LYPD1 (LY6/PLAUR domain containing 1)
- PLCD1 (phospholipase C delta 1)
- CBR4 (carbonyl reductase 4)
- MAN2C1 (mannosidase alpha class 2C member 1)
- TRMT2A (tRNA methyltransferase 2A)
- SF3A3 (splicing factor 3a subunit 3)
- BOLA1 (bolA family member 1)
- GPALPP1 (GPALPP motifs containing 1)
- GNL1 (G protein nucleolar 1)
- PLAC8 (placenta associated 8)
- ORAI3 (ORAI calcium release-activated calcium modulator 3)
- BPGM (bisphosphoglycerate mutase)
- H2AC11 (H2A clustered histone 11)
- CCDC6 (coiled-coil domain containing 6)
- WDR33 (WD repeat domain 33)
- NT5DC3 (5'-nucleotidase domain containing 3)
- ZNF324 (zinc finger protein 324)
- LOC730101 (uncharacterized LOC730101)
- EFNA1 (ephrin A1)
- HIRA (histone cell cycle regulator)
- UBXN6 (UBX domain protein 6)
- SCPEP1 (serine carboxypeptidase 1)
- THBS3 (thrombospondin 3)
- THAP1 (THAP domain containing 1)
- PCYT2 (phosphate cytidylyltransferase 2, ethanolamine)
- ARRB2 (arrestin beta 2)
- PLCB3 (phospholipase C beta 3)
- C1orf105 (chromosome 1 open reading frame 105)
- FSD1 (fibronectin type III and SPRY domain containing 1)
- FANCF (FA complementation group F)

Gene set: etofylline-2093
